Gene list: AC-92-ZW28_10uM
Species: Homo sapiens
Database: Harmonizome dataset NIBR DRUG-seq U2OS MoA Box Gene Expression Profiles
Description: Dose=10uM (Novartis)
Set type: drug perturbation
Association: gene-drug perturbation associations by differential expression of gene following drug perturbation
Measurement: gene expression by RNA-seq

Increased expression (39):
- TIMM8B (translocase of inner mitochondrial membrane 8 homolog B)
- COX6B1 (cytochrome c oxidase subunit 6B1)
- COX8A (cytochrome c oxidase subunit 8A)
- HSPB1 (heat shock protein family B (small) member 1)
- FES (FES proto-oncogene, tyrosine kinase)
- RPL18 (ribosomal protein L18)
- RPL18A (ribosomal protein L18a)
- C19orf33 (chromosome 19 open reading frame 33)
- PHPT1 (phosphohistidine phosphatase 1)
- RHOC (ras homolog family member C)
- RPL29 (ribosomal protein L29)
- RPS28 (ribosomal protein S28)
- SERF2 (small EDRK-rich factor 2)
- TNNI3 (troponin I3, cardiac type)
- SPCS1 (signal peptidase complex subunit 1)
- RPS15 (ribosomal protein S15)
- RPS19 (ribosomal protein S19)
- EEF1D (eukaryotic translation elongation factor 1 delta)
- RPS5 (ribosomal protein S5)
- SCAND1 (SCAN domain containing 1)
- BLOC1S1 (biogenesis of lysosomal organelles complex 1 subunit 1)
- HDAC5 (histone deacetylase 5)
- PTOV1 (PTOV1 extended AT-hook containing adaptor protein)
- RPL37A (ribosomal protein L37a)
- EIF3G (eukaryotic translation initiation factor 3 subunit G)
- KRT81 (keratin 81)
- NDUFA11 (NADH:ubiquinone oxidoreductase subunit A11)
- UBB (ubiquitin B)
- GUK1 (guanylate kinase 1)
- RPLP1 (ribosomal protein lateral stalk subunit P1)
- CDC20 (cell division cycle 20)
- SELENOM (selenoprotein M)
- NDUFA3 (NADH:ubiquinone oxidoreductase subunit A3)
- SNRPB (small nuclear ribonucleoprotein polypeptides B and B1)
- LSM7 (LSM7 homolog, U6 small nuclear RNA and mRNA degradation associated)
- BLVRB (biliverdin reductase B)
- MRPL40 (mitochondrial ribosomal protein L40)
- TIMM50 (translocase of inner mitochondrial membrane 50)
- EDF1 (endothelial differentiation related factor 1)

Decreased expression (10):
- CLDND1 (claudin domain containing 1)
- SLC35A5 (solute carrier family 35 member A5)
- LRRC58 (leucine rich repeat containing 58)
- CCDC127 (coiled-coil domain containing 127)
- CBX3 (chromobox 3)
- ZC3H12A (zinc finger CCCH-type containing 12A)
- MRGBP (MRG domain binding protein)
- INSIG1 (insulin induced gene 1)
- PPP6R3 (protein phosphatase 6 regulatory subunit 3)
- MADD (MAP kinase activating death domain)
